4-Methylpyrazole-155 mg/kg in Saline-Rat-Kidney-5d
Rattus norvegicus, Enrichr library DrugMatrix

Set type: genes differentially expressed in rat or human cells and tissues after a compound
Resource: https://ntp.niehs.nih.gov/drugmatrix/

Up-regulated or higher (285):
Bmpr2, Slc25a30, Qki, Abhd17c, Gda, Ahcy, Usp7, Col4a5, Sars1, Tob2, Ptprj, Igsf11, Mag, Folr1, Net1, Dcn, Rbm25l1, Ndufs2, Scnm1, Xylb, Rpp25l, Pyroxd2, Abtb2, Tsn, Mtdh,
Adipor2, Bach1, Esd, Cdc50a, Amfr, Nptxr, Mpp1, Dlat, Nup214, Mrpl15, Creg1, Eif5b-ps1, Ccdc86, Eps8, Ndufa3, Glyatl2, Rai14, Wdr37, Nrep, Tmlhe, Klk1b3, Tcf4, Fbxw5, Desi2, Ednrb,
Dpp7, Jmjd1c, Bpnt1, LOC103690178, Lyplal1, Ammecr1l, Id2, Abi1, Clpx, Wbp1l, Trio, Cd47, Klf9, Ltap1, C1qbp, Avpr2, C10h5orf15, Hand1, Secisbp2l, Srrm2, Ppp4r3a, Tmed7, Adora3, Nlgn2, Gk,
Ddx6, Cyp2e1, Asic3, Rab11fip3, Calb1, Tceal9, Stt3b, Lrp6, Adhfe1, Agtrap, Adh1c, Tsc22d4, Banf1, Ipmk, Slc4a4, Hao2, Popdc2, Mrpl45, Mrpl18, Map3k12, Plcb1, Prlr, Tpp1, Apcs, Cln6,
Oxr1, Sumo3, Sertad2, Crtap, Nf1, Dus1l, Atp6v1a, Lman1, Anp32a, Psph, Vdr, Acsl3, Trim35, Vdac3, Palm2akap2, Glod5, Pccb, Tnf, Prodh2, Spp2, Espn, Kmt5a, Lamp1, Churc1, Pecr,
Ybx1, Stmp1, Gabarap, Rdh16, Gpr21, Mgat3, Wbp2, Gnptg, Abcc1, Pdpk1, Ppp3ca, Acaa2, Pals1, Thada, Grhpr, Med1, Brd2, Ccnt2, Mgst1, Gatm, Capn15, Cavin1, Cxxc5, Slc4a1, Hrg,
Uqcrc2, Homer2, Acsl1, Macrod1, Rassf5, Baat, Plpbp, Guk1, Dgkg, Foxa3, Gstm1, Enpep, Igfbp3, Ahdc1, Papola, Ctsh, Fth1, Mtarc2, Pgap2, Camk2g, Zbtb7a, Msl2, Acy1, Rin2, Rnls,
Park7, Pxmp4, Spon1, Maf, Ghdc, Prelid1, Plpp3, Bcr, Ndrg1, Gpx3, Rpl6, Txnip, Snw1, Ctsd, Bex3, Abcc4, Inhbe, Usp2, Pabir1, Mtmr9, Eif3a, Cdc42, Irf2bpl, Ddc, Kti12,
Sert1, Gsta2, Galm, Nfib, Cideb, Rpsa, Ankrd46, Sc5d, G6pc1, Pck1, Pnrc1, Bckdhb, Paics, Il6st, Tubb5, Slc25a4, Mxd4, Psat1, Picalm, Klf6, Atp2b1, Cdk19, Ak3, Fyttd1, Scn4a,
Pah, Tor1aip1, Dao, Gapvd1, Cpne3, Faap24, Rabl6, Prss8, Vps51, Add3, Clcn1, Tsc22d2, Hmga2, Syt17, Vapb, Pcca, Cfl1, Tspyl4, Uap1l1, Defb1, Casr, Lrpap1, Zdhhc20, Ndel1, Kmt2e,
Ndufb7, Mef2a, Slc16a1, Pcmtd2, Arid2, Csde1, Mmp2, Top1, Akap4, Chst10, Glb1, Camk2n1, Vamp2, Ephx2, Bmpr1a, Lamp2, Galnt2, Ddx24, Cd63, Dusp7, Myo9b, Egln1, Mrps5, Wdfy1, Nme2,
Tacr1, Cpd, Upb1, Hip1, Dapk1, Gldc, Wsb2, Smndc1, Cwc27, Cbx6

Down-regulated or lower (315):
Aadat Acadl Acss2 Acta2 Adi1 Adss2 Agrn Akr1a1 Akr1b1 Akr7a3 Anapc11 Ankrd13c Anpep Anxa1 Anxa5 Apbb2 Apoe Araf Arl2bp Arl6ip5 Aspg Atp1b1 Atp5f1a Atp5f1c Atp5f1d
Atp5mc1 Atp5mf Atp5pb Atp5po Atp6ap2 Atp6v1f Atp6v1h Bri3 Bsg Btf3 C13h1orf116 C18h18orf32 C20h6orf136 C5h1orf210 Calm3 Canx Ccn2 Cdh1 Cdhr5 Cdipt Cdo1 Ceacam9 Ces1c Chmp5 Cib1
Clcnka Clk4 Cltrn Cmpk1 Col18a1 Col4a1 Col6a3 Comt Copa Copb2 Cops4 Cops6 Cops9 Cox18 Cox5a Cox7a2l Cox7b Cp Cryab Crym Cryz Csrp1 Ctnnal1 Cx3cl1 Cyb5a
Cycs Dio1 Dmgdh Dnaja2 Dstn Eci3 Eef1b2 Egf Eif2s1 Eif3g Eif4a1 Emc2 Epcam Ethe1 Etnk1 Ezr Fbxo9 Fhl1 Flna Fmc1 Fxyd2 Gars1 Gc Gclc Gclm
Ggh Glul Gpha2 Gspt1 Gsta3 Gstp1 Gstt3 Haao Herpud1 Higd2a HIST1H4B Hk1 Hmgn1 Hmgn3 Hnmt Hnrnpm Hsbp1 Hspa5 Hspa8 Hspe1 Iah1 Ibsp Id3 Idh3g Igfbp5
Inmt Ints14 Isyna1 Jade1 Kansl2 Katnbl1 Kcna2 Kdelr1 Kgd4 Khk Kifc1 Pnp Kmt2b Krt7 Lactb2 Lage3 Larp4b Ldha Ldhal1 LOC302085 LOC685548 Lrp2 Ltbp4 Lyz2 Macir
Mal2 Manf Mat2b Me1 Mgp Micos10 Mpc1 Mpnd Mrfap1 Mrpl28 Mrpl53 Mrps18b Mrps23 Mrps25 Mrps33 Mrps35 Msh2 Msmo1 Msrb1 Mtmr6 Myh9 Nat8f3 Ndufa5 Ndufaf8 Ndufb5
Ndufs7 Nherf1 Nit1 Npm1 Nr0b2 Nudt4 Nupr1 Odc1 Osgin1 Ostf1 Pan3 Pbld1 Pcbp1 Pfdn5 Pgam1 Pgap6 Phpt1 Pkig Pklr Plac8 Plau Pls3 Pnpla2 Ppp1cb Ppp2cb
Prdx1 Psma1 Psma4 Psma5 Psmb3 Psmb7 Psmc4 Ptpn18 Pttg1ip Puf60 Rab11a Rab17 Rab29 Rad23b Ran Rbis Rbm39 Retsat RGD1561181 RGD1564906 Rheb Rhoc Rhot1 Rida Rnf5
Rnps1 Rpl10 Rpl10a Rpl23 Rpl29 Rpl39 Rps10 Rps11 Rps15 Rps17 Rps19 Rps20 Rps3a Rps6 Rraga Rrp7a Rtcb S100a1 S100a4 Samm50 Scoc Sdcbp Sec11a Sec31a Selenbp1
Selenof Selenop Septin4 Slc19a1 Slc22a12 Slc22a2 Slc25a10 Slc25a3 Slc2a5 Slc38a2 Slc38a3 Slc3a1 Slc7a12 Slco1a1 Smad5 Smagp Smim7 Smpd1 Sod1 Sostdc1 Sparc Spp1 Sptbn1 Srsf5 Sult1c2a
Taldo1 Tardbp Tbca Tcp1 Tff3 Timm10 Tle2 Tln2 Tmed2 Tmem134 Tmem14c Tmem150a Tmem248 Tmem252 Tmem256 Tnfrsf12a Tomm22 Tpm4 Tpt1 Tram1 Trir Tspan3 Tst Ttc1 Tubb4b
Txn1 Txndc15 Uba2 Ube2b Ugdh Ugp2 Umod Unc5a Uso1 Vps29 Wdr13 Wls Yipf1 Zfand6 Zfp36l1
